Organism: Homo sapiens
Source: Enrichr library LINCS L1000 Chem Pert Consensus Sigs
Set type: genes differentially expressed after treatment with a drug or compound
Resource: https://maayanlab.cloud/sigcom-lincs/#/Download

Up-regulated or higher (249):
A2M, ABCB4, ACTG2, ADAMTS3, ADARB1, ADGRG2, AK1, ALDH1A3, ALOX5AP, ANOS1, APOD, ARG1, ARL6IP5, ASAP1, ATP1A1, AUTS2, BATF3, BCAM, BCAT1, BCL2A1, BECN1, BHLHE41, BID, BNC2, BRIX1,
C3, CA12, CADM1, CASD1, CCL20, CD177, CD59, CDK6, CDKN2A, CDKN3, CEACAM1, CEACAM8, CEP57, CHI3L1, CHI3L2, CLDN8, CLEC2B, CNN3, COL2A1, CP, CRABP1, CRISP3, CSRP1, CST7, CX3CL1,
CX3CR1, CXCL1, DCLK1, DDX3Y, DEGS1, DHFR, DIRAS3, DLK1, DMD, DNAJA3, DNAJC2, DNM1, DNTTIP2, DTX4, EDIL3, EDNRB, EIF1AY, ELOVL4, EML3, EMP2, ENG, ENO2, EPS8, EXOC5, FAM162A,
FBXO11, FERMT2, FLG, GABRP, GAL, GALNT2, GCH1, GLI3, GLUL, GOT2, GPRC5B, GRWD1, GTF2I, HIGD2A, HLA-DPA1, HLA-DPB1, HLA-DQA1, ICAM1, IGLL1, ITGB2, ITGB8, ITM2A, KANK1, KCNK2, KCNN4,
KCNS3, KDELR1, KDM5D, KIF14, KIF20A, KIT, KLHDC10, KMO, KRT14, KRT15, KRT17, KRT23, KRT5, LBH, LCN2, LGALS8, LHFPL2, LIF, LMAN1, LPP, LRIG1, LTF, MAOB, MARK4, MET,
MIA3, MKNK1, MLPH, MMP7, MMP9, MREG, MRPL12, MRPS2, MT1M, MTHFD1, MTUS1, NDRG2, NECTIN3, NEFM, NES, NMU, NNT, NPY, NRN1, NRP2, NSG1, NT5DC2, NUSAP1, NVL, OPA1,
OPN3, OSMR, OXTR, P2RX5, PACSIN2, PADI3, PDLIM3, PECR, PEG10, PGBD5, PI3, PIP, PLEKHJ1, PNMA2, PNN, PODXL, POLR2I, POLRMT, PPP2R5E, PRKCA, PSTPIP2, PTCH1, PTDSS1, PTN, PTPN14,
RAB40B, RAD23A, RAI14, RARRES1, RBMS1, RBPJ, RCAN1, RDX, RFTN1, RGS10, RGS17, RGS2, RIMS3, RNF167, RPL14, RPL36AL, RPS4Y1, RUNX3, S100A7, S100A8, S100A9, SAMD4A, SCAMP1, SCGB2A2, SDC2,
SERPINF1, SF3A2, SFTPB, SINHCAF, SIX2, SLC11A2, SLC12A8, SLC1A1, SLC1A3, SLC22A1, SLPI, SOD2, SORBS2, SORL1, SOSTDC1, SOX10, SOX11, SPINK5, SPOCK2, ST3GAL6, ST6GAL1, STMN2, STOM, SYPL1, TARP,
TFPI2, TGFBR2, TGM2, THEM6, TIMM22, TIMM9, TMOD1, TMPRSS3, TNFRSF11B, TNFRSF21, TSPAN31, TSPAN7, TSPYL5, UBL3, VDAC1, VKORC1, VLDLR, VTCN1, WASL, WFDC2, WT1, YBX3, ZIC1, ZNF277

Down-regulated or lower (242):
ACKR3, ACP1, ADAM8, ADAM9, ADD3, ADGRG6, ADH1B, ADH5, ADIRF, AFF1, ALAS2, ALB, ANXA3, AREG, ARHGEF40, ATF3, ATP10D, ATP1A2, ATP2B1, ATP8B1, AVPI1, AXL, AZU1, BAD, BANK1,
BAZ2B, BLNK, BTG2, CAMK2N1, CAPG, CARD10, CCND2, CCNG2, CCR2, CDC42, CDKN1A, CETN2, CFD, CHAC1, CHD1, CHMP4A, CIAO2B, CLC, CLGN, CLIC1, CLU, COL4A3, COL4A5, COL5A2, COQ2,
CPA3, CPB1, CPE, CST3, CTSK, CXCL11, CYP1B1, CYP4B1, DACH1, DDIT3, DDIT4, DEFA5, DLG5, DNAJC6, DSE, DUSP11, DUSP5, ECM1, EDNRA, EIF5, EIF5A, ELANE, ELF1, ENOPH1, ENTPD1,
ERAP1, ERBB4, EVI2A, F13A1, FCGR2A, FCRL2, FEZ1, FGFR3, FHL1, FLRT3, FOSL2, FXYD3, GALNT3, GDF15, GNA15, GOLM1, GPR183, GSTM3, HAUS2, HBB, HBD, HEPH, HERC5, HERPUD1, HGF,
HHEX, HMOX1, HOMER3, HSPA6, ID1, ID3, IFI27, IFI44, IFI6, IFIT1, IFIT3, IL1R1, IL33R, IRS2, ISG15, ITGAV, JAG1, JCHAIN, JPT1, KCNJ16, KCTD5, KDM6A, KIAA0753, KIF16B, KLHL2,
KRT18, KRT20, LGALS1, LGALS4, MAF, MAGEA12, MAGEA3, MAGEA4, MAGEA6, MB, MBOAT7, MERTK, MINPP1, MMD, MME, MPO, MRPS16, MS4A3, MS4A4A, MS4A6A, MSLN, MTF2, MX1, MX2, NAT1,
NEBL, NHERF1, NLRP2, NOTCH2NLA, NPY1R, NQO1, NR2F6, NSDHL, OAS1, ODC1, OLFM4, PDIA4, PHLDA1, PIR, PLIN2, PLSCR1, PPP3CA, PRDX2, PRKACB, PROCR, PRPF40A, PRR11, PTPRE, PTPRN2, RAB11FIP1,
RAB32, REG1A, REG1B, RIN2, RNASE2, RNASE6, RNF6, RSAD2, S100P, SEC31A, SEC61G, SEMA3F, SEMA6A, SERPINA1, SERPINB5, SFPQ, SIK1, SLC1A4, SLC24A3, SLC25A24, SLC27A3, SLC30A1, SLC31A2, SLC7A7, SMOX,
SPINK1, SPINK4, SPINT2, SSR4, STXBP1, TBX3, TCIM, TF, TFF1, TFPI, TGFA, TGIF1, THBS1, THEMIS2, TLR4, TM4SF4, TNFAIP8, TNFSF10, TOB1, TOM1L1, TOP1, TPK1, TRIB3, TRIM38, TSPAN1,
TSPAN5, TST, TUFT1, TXNDC9, UPP1, VAMP8, VCAN, VEZF1, VPS35, WLS, YTHDF1, ZBTB20, ZDHHC17, ZNF160, ZNF217, ZNF331, ZNF721

Gene list: BAS-02859604
